# CPC006 HT115 6H-gemcitabine-0.08

Organism: Homo sapiens
Source: Enrichr library LINCS L1000 Chem Pert
Set type: genes differentially expressed after treatment with a drug or compound
Resource: https://clue.io/

Up-regulated or higher (86):
ALOX5AP, RARB, ANO10, ELP5, ATP6V1D, ATN1, ATRX, FH, AAK1, TMEM267, DPY19L4, CDS2, CMA1, FOLH1, BNC2, CASKIN2, COMMD8, ARL6IP4, AFF3, TCF12, CYBRD1, IER3IP1, MIR9-1HG, ATXN7L1, MBTPS1,
AP3S2, CLINT1, WASHC3, HEMK1, APEH, BLVRA, CDH2, ARID5B, TM9SF3, AKR1C1, CNOT4, ERG, DHRS12, CDC42EP1, ADO, RAB31, CORIN, AURKA, CDK6, ABCE1, TSPAN6, JPT2, CROCC, CALM1, INTS3,
CACYBP, BCLAF1, RADX, CNOT2, ANXA11, REX1BD, ETHE1, CACNA1D, ETS2, HTR3A, EIF2B3, BRCA1, GYG2, COL18A1, DOHH, BIRC5, C6orf62, CCR9, CLDN11, ATXN10, CENPN, NUDT21, CASP6, FGA, CACNB1,
CPNE6, CCDC93, CHTOP, AQP1, CEP135, ATG3, STUB1, BEND5, COX5A, ZWINT, AKAP13

Down-regulated or lower (99):
- ZYX (zyxin)
- DKFZP434A062 (uncharacterized LOC26102)
- GAP43 (growth associated protein 43)
- CRYGC (crystallin gamma C)
- FASTKD5 (FASTK mitochondrial RNA regulator 5)
- CA3 (carbonic anhydrase 3)
- TMT1A (thiol methyltransferase 1A)
- LDB3 (LIM domain binding 3)
- MYL9 (myosin light chain 9)
- NUMA1 (nuclear mitotic apparatus protein 1)
- ZNHIT2 (zinc finger HIT-type containing 2)
- CDK9 (cyclin dependent kinase 9)
- ECE2 (endothelin converting enzyme 2)
- CRYGB (crystallin gamma B)
- CALM1 (calmodulin 1)
- DOCK6 (dedicator of cytokinesis 6)
- ABR (ABR activator of RhoGEF and GTPase)
- CENPC (centromere protein C)
- BAD (BCL2 associated agonist of cell death)
- TADA3 (transcriptional adaptor 3)
- KRT8P12 (keratin 8 pseudogene 12)
- ELMO1 (engulfment and cell motility 1)
- DAXX (death domain associated protein)
- KCNMA1 (potassium calcium-activated channel subfamily M alpha 1)
- ZNHIT3 (zinc finger HIT-type containing 3)
- CIB2 (calcium and integrin binding family member 2)
- PSME2 (proteasome activator subunit 2)
- PRUNE1 (prune exopolyphosphatase 1)
- KAT8 (lysine acetyltransferase 8)
- ANK1 (ankyrin 1)
- ZNHIT6 (zinc finger HIT-type containing 6)
- TCP10L3 (t-complex 10 like 3 (pseudogene))
- KBTBD11 (kelch repeat and BTB domain containing 11)
- ASB1 (ankyrin repeat and SOCS box containing 1)
- PPFIBP2 (PPFIB scaffold protein 2)
- ZNF783 (zinc finger protein 783)
- DUSP6 (dual specificity phosphatase 6)
- KIF1B (kinesin family member 1B)
- LMO4 (LIM domain only 4)
- OR1D2 (olfactory receptor family 1 subfamily D member 2)
- INVS (inversin)
- PPP1R7 (protein phosphatase 1 regulatory subunit 7)
- BCKDHB (branched chain keto acid dehydrogenase E1 subunit beta)
- SPATA6 (spermatogenesis associated 6)
- CHAC1 (ChaC glutathione specific gamma-glutamylcyclotransferase 1)
- BTN3A1 (butyrophilin subfamily 3 member A1)
- FRMPD4 (FERM and PDZ domain containing 4)
- KCNK5 (potassium two pore domain channel subfamily K member 5)
- ITGB5 (integrin subunit beta 5)
- CEBPB (CCAAT enhancer binding protein beta)
- PDK3 (pyruvate dehydrogenase kinase 3)
- APAF1 (apoptotic peptidase activating factor 1)
- BTF3P11 (basic transcription factor 3 pseudogene 11)
- HRH1 (histamine receptor H1)
- OXCT1 (3-oxoacid CoA-transferase 1)
- PHKA1 (phosphorylase kinase regulatory subunit alpha 1)
- ITGB3 (integrin subunit beta 3)
- BMAL1 (basic helix-loop-helix ARNT like 1)
- KCNN4 (potassium calcium-activated channel subfamily N member 4)
- H2BC8 (H2B clustered histone 8)
- H2AZ2 (H2A.Z variant histone 2)
- EGFR (epidermal growth factor receptor)
- RNF34 (ring finger protein 34)
- MPZL1 (myelin protein zero like 1)
- IDUA (alpha-L-iduronidase)
- EML3 (EMAP like 3)
- FBXO9 (F-box protein 9)
- DNAH6 (dynein axonemal heavy chain 6)
- ADRA2A (adrenoceptor alpha 2A)
- ASF1A (anti-silencing function 1A histone chaperone)
- MACF1 (microtubule actin crosslinking factor 1)
- ZNF787 (zinc finger protein 787)
- KCNK15 (potassium two pore domain channel subfamily K member 15)
- MLEC (malectin)
- PSG3 (pregnancy specific beta-1-glycoprotein 3)
- JAM2 (junctional adhesion molecule 2)
- ZNF79 (zinc finger protein 79)
- RACGAP1 (Rac GTPase activating protein 1)
- HROB (homologous recombination factor with OB-fold)
- HFE (homeostatic iron regulator)
- PPP1R12B (protein phosphatase 1 regulatory subunit 12B)
- WDR26 (WD repeat domain 26)
- CRYZ (crystallin zeta)
- LSR (lipolysis stimulated lipoprotein receptor)
- FKBP1A (FKBP prolyl isomerase 1A)
- PPIA (peptidylprolyl isomerase A)
- LIN7A (lin-7 cell polarity scaffold A)
- USP15 (ubiquitin specific peptidase 15)
- RPN1 (ribophorin I)
- C1orf54 (chromosome 1 open reading frame 54)
- CNIH1 (cornichon family member 1)
- CEP104 (centrosomal protein 104)
- TCP11L1 (t-complex 11 like 1)
- ZSCAN12 (zinc finger and SCAN domain containing 12)
- CUL9 (cullin 9)
- ABCF2 (ATP binding cassette subfamily F member 2)
- GPRASP3 (G protein-coupled receptor associated sorting protein family member 3)
- NOS2 (nitric oxide synthase 2)
- GNRHR (gonadotropin releasing hormone receptor)
